BRD-K10974103_-666_A375_6.0_h_10.0_um
Homo sapiens, Harmonizome dataset LINCS L1000 CMAP Signatures of Differentially Expressed Genes for Small Molecules

Set type: small molecule perturbation
Association: gene-small molecule associations by differential expression of gene following small molecule perturbation
Measurement: gene expression by L1000 assay

Increased expression (35):
1060P11.3, ADGRG6, AQP3, ASNS, ASS1, ATP1B1, AZGP1, BCL6, CDKN1A, CHI3L1, CHST15, CLEC2B, CPVL, DHRS2, DLK1, ENTPD4, HMGCR, HMOX1, HSPA1A, HSPA6, LAT2, LPAR2, ME1, NPTX2, PAM,
PBX3, PLPP3, RBM47, RBMS1, SC5D, SCD, SLC38A1, SPINK1, TFAP2B, WASHC4

Decreased expression (53):
AKR1C1, AKR1C2, ALDH1A1, BACE2, BEX1, C6orf62, CCND1, CD24, CD69, CDC42, CEACAM5, CHMP4A, CHRDL1, COCH, CPA3, CSRP2, CXCL5, CXCL8, ENPP2, EPHA3, FABP5, FOLR1, GJA1, HEY1, IGFBP3,
LXN, MAGEA3, MAGEA6, MAP2K6, MDK, NME4, NRG1, NTS, OLFM4, PAIP1, PLAC8, PLCB3, PWP1, RAMP1, RGS2, RPS11, SERPINB3, SERPINB9, SOX9, SRGN, TCIM, TCN1, TGM2, TIMM9, UBE3C,
WDTC1, YWHAE, ZW10
